Gene list: BB-55-JH29_0.01uM
Species: Homo sapiens
Database: Harmonizome dataset NIBR DRUG-seq U2OS MoA Box Gene Expression Profiles
Description: Dose=0.01uM (Novartis)
Set type: drug perturbation
Association: gene-drug perturbation associations by differential expression of gene following drug perturbation
Measurement: gene expression by RNA-seq

Increased expression (90):
RPS16, NT5DC2, MRPL37, RPS15, PPDPF, RNF181, FBXW5, WBP1, COX8A, VAPA, EIF5AL1, NDUFA11, RPL15, RPS5, LGALS1, C12orf57, RPL37A, KRT18, CDC20, MYL6, ZNF90, HSPB1, SSR4, PDZD2, NDUFB10,
SCAND1, RPL18, LMNA, HSD17B10, ROMO1, PPP1CA, LAMC1, AP2S1, RABAC1, PLEC, DHPS, ATP13A5, LAS1L, ATOX1, PHPT1, WDR13, LSM7, TIMP1, NDUFS8, SNRPA, KRT17, ZNRD2, PAFAH1B3, STEAP3, CAMTA1,
C19orf33, RPL18A, CCT7, EXOSC4, TBCB, SNRPB, PPP4C, RPL28, RUVBL2, SRMS, APEH, SNRPD2, COX5B, DGCR6L, TNNI3, SF3B6, TUBB4B, NEDD8, TECR, ACAP1, NAPSA, IMPDH1, ARL2, PLEKHJ1, PTK7,
DAZAP1, S100A9, POLR2L, BOP1, NOC4L, HNRNPUL2, FARSA, PSMD12, HGS, SSNA1, BAD, ECI1, IL2RG, POLR2E, AXL

Decreased expression (162):
MFN2, SMYD2, AGBL5, EMC3, CCN2, MAGEA1, ACTG1, IER2, METTL9, TYMS, ITGAE, STRADA, PRPSAP1, PCBP1, S100A10, RPS20, RPL6, USP39, PABPC4, SRSF9, RPL12, SRPX, BTN3A3, SDHC, SLC41A1,
ACTN1, NDUFA10, RPL7, TRIM37, TMEM14B, DNAJA1, LPGAT1, CCT4, VIM, CHD1L, PXMP2, SLC25A5, UQCRFS1, OCIAD1, RPS12, SARAF, AP3S2, TWIST2, MTCH1, SFPQ, CMTM8, B2M, HAUS7, ERH, CHCHD2,
MAPK8, ID1, C1orf35, BEX2, RPS23, RPS17, SUB1, MAGEA3, C15orf61, MPP3, SNX5, TUBA1B, PARK7, PSPC1, ADCY8, CENPW, MICAL3, MAGEA4, CCDC50, TAF9, TAF7, ARPC2, TP53INP2, GLRX, FOXD1,
LAMTOR5, UBE2E1, CMAS, TMED2, NFKBIA, CHCHD1, NDUFS1, CRLS1, CCDC43, NBEAL1, CSTF1, RSL24D1, DDX60L, IPO7, COX6C, FTH1, MSRA, RPS3A, MTHFD2, ANXA1, DBI, PDIA6, SAV1, CTPS1, TPT1,
SRFBP1, SRP14, RPL34, AP3M1, HACD3, CDK4, CALM2, UBE2Q1, SF3A3, KCTD10, DYNLL1, GBE1, PJA1, PPP1CC, NPM1, DCP1A, MRPS23, RARRES2, ACOT9, NFKB1, OLA1, CEBPG, INTS14, GCDH, TRIAP1,
MYEOV, EEF1B2, RPL3, TUBA1C, NOMO1, RPL9, CDKN2D, MRPL41, CAPN10, MRPL51, LBR, KTN1, GNB1, ZDHHC4, PRAME, EIF4G2, MRFAP1, UBE2D3, METTL1, EMC6, DNAJC10, GGH, PRKRA, TPST1, NOL9,
CLTC, CRLF1, NME1-NME2, SLC43A1, PSMA1, CUTA, TOPBP1, ATP5F1C, RPL23A, SSH1, UBE2E3, ELP3
